Organism: Mus musculus
Source: Enrichr library RNAseq Automatic GEO Signatures Mouse
Set type: genes differentially expressed between conditions of a GEO RNA-seq study

Up-regulated or higher (250):
1810010H24Rik, 5930422O12Rik, 6330409D20Rik, Abca12, Acvr1c, Ada, Adgrg4, Adrb1, Afap1, Akr1c19, Aktip, Apaf1, Apmap, Armc6, Ascl1, Atp6v1b1, Atp8b1, B3galt2, Bahcc1, Baz2b, Bbip1, BC048546, Bend5, Bhlhe22, Bid,
Btc, Cabp7, Cacna2d1, Camk1d, Cbll1, Cbx5, Cc2d2b, Ccdc150, Ccdc183, Cep41, Cfap276, Chst8, Cldn23, Coil, Coq10b, Coro2a, Cplx2, Crym, Cxxc4, Cyp19a1, Cyp27b1, D430019H16Rik, D630023F18Rik, Dedd2, Cr2,
Dleu7, Dpp4, Dsc3, Dusp4, Efhc2, Egfem1, Eif3j2, Esf1, Etv1, Fabp3-ps1, Fam186b, Fap, Fastkd2, Fbxo3, Fezf2, Fgf10, Fggy, Fhod3, Flrt3, Fosl2, Fras1, Fsip1, Fst, Gab3, Galnt7,
Gca, Gcg, Glra2, Gm10032, Gm12689, Gm14434, Gm14659, Gm16147, Gm1818, Gm19040, Gm20768, Gm21769, Gm2606, GM28048, Gm29288, Gm3002, Gm3095, Gm3248, Gm3252, Gm3373, Gm38080, Gm44790, Gm44922, Gm4767, Gm5559,
Gm6565, Gm8502, Gm8797, Golga7, Gpr50, Gramd2a, Grb14, Gsdma2, Gskip, Gsto1, Gucy1b1, Has3, Hepacam2, Hhipl2, Hrh3, Hrk, I830077J02Rik, Idh1, Ido1, Ifih1, Impa1, Inhba, Inhca, Inpp5k, Itpa,
Jmy, Jph4, Kcnab1, Kcnh3, Kcnh7, Kcnj2, Kcnrg, Kcnt2, Kirrel3, Krt77, Lmo1, Lonrf1, Lrrtm1, Lyrm9, Mafk, Gckr, Mbd3l2, Mcub, Mettl21c, Mrps18c, Mstn, Mthfr, Myt1l, Ndufaf2, Nell2,
Nipa2, Nipsnap3b, Nkain3, Nme1, Npr3, Npy, Npy1r, Nrgn, Nt5c2, Nubpl, Nudt21, Nup62cl, Opcml, Oxr1, P2rx2, Pak3, Parvg, Pdcd10, Plekhs1, Plk2, Plpp2, Popdc3, Pou3f1, Prag1, Prkcd,
Ptpn22, Ptprh, Rabgap1, Rabgap1l, Rasl10a, Ribc1, RP23-281F13.1, Rtl5, Runx1t1, Rwdd2b, Rwdd3, Ryr3, Satb1, Sbk3, Schip1, Secisbp2l, Sell, Sez6, Sh3rf1, Sh3yl1, Slc1a7, Slc26a7, Slc4a10, Slc67a2, Slc6a15,
Slc9a2, Slitrk5, Smim15, Smim30, Snx25, Socs2, Sowahb, Spata6l, Spata9, St6galnac5, St8sia1, St8sia4, Stxbp6, Syndig1, Syt4, Tank, Tbp, Tbr1, Tenm2, Tepsin, Tex52, Tlk2, Tll2, Tmcc3, Tmem258,
Tnk1, Tox3, Tpd52, Trbc2, Trhr, Trim36, Triqk, Trmt9b, Trpc1, Trpc4, Tsga13, Tssk1, Ubox5, Unc5a, Usp43, Vegfd, Vldlr, Vrk2, Vsig2, Wasf1, Zc4h2, Zfp281, Zfp51, Zfp870, Znhit3

Down-regulated or lower (250):
1700049E17Rik2, 1810024B03Rik, 6430548M08Rik, AA413626, Abca6, Abca8a, Abtb3, Acad12, Adamts18, Adamts3, Adamtsl2, Adra2c, Adss1, Aff2, AIM1, Aldh7a1, Alms1, Amot, Ankrd23, Arhgef33, Asb5, Ass1, Atp2b4, Atp6ap1l, B3gat2,
B3glct, Bcl2, Bcl6, Bhmt2, Bmp3, Brinp2, Btbd17, C2cd4b, Cblb, Ccbe1, Ccnk, Cd274, Cd40, Cdh4, Cdhr1, Cemip, Chst2, Clmp, Cmklr1, Cnmd, Cnnm2, Cntnap4, Cog1, Col9a1, Coq8a,
Cpne9, Cryab, Csgalnact1, Cybb, Dab2ip, Dbi, Diablo, Disp3, Dmrt2, Drc3, Eif1b, Eif2b4, Eif4a-ps4, Enkd1, Epb41l3, Epn3, Erich2, F2r, Fam163b, Fat4, Fbxo16, Fcsk, Fgf11, Fhip1a, Fkbp6,
Fmo2, Fn3krp, Foxs1, Fstl4, Fv1, Fyb1, Gabrd, Gbp2, Gbp7, Gcdh, Rgs16, Gdf10, Gdnf, Gjc3, Glt28d2, Gm10443, Gm12346, Gm13199, Gm13597, Gm14150, Gm17119, GM17661, Gm17907, Gm2026, Gm28042,
Gm42791, Gm43064, Gm5819, Gm5987, Gm6158, Gm8707, Gm9027, Gm9887, Gnrh1, Gpr141b, Grip1, Gse1, Gvin1, Gvin4, Gys1, H2-Q7, Hadha, Hapln3, Hey1, Cpd, Hs3st1, Hs3st2, Hsd11b2, Htr2a, Igfbp5,
Itgb4, Kank1, Kcng1, Kcnq3, Kcnv1, Kit, Klf9, Ldha-ps2, Lnx2, Lratd1, Lrpap1, Lypd6, Maml2, Map3k1, Masp1, Mc4r, Mdh1b, Mgam, Mgll, Mkx, Mmp17, Msx3, Mtcl1, Myh2, Myh3,
Myo1e, Nav2, Ndnf, Neurl2, Nfe2l3, Nfia, Ngfr, Nhlh2, Nit1, Npas2, Nppc, Nrip1, Ntsr1, P2rx5, Pappa2, Pced1a, Pdzd2, Per2, Pgam1-ps2, Phkb, Plxnd1, Podn, Ppp1r14c, Ppp2r2b, Prex1,
Proca1, Prss36, Prss56, Ptcra, Ptk2b, Ptn, Ptprk, Qsox1, Rabep2, Rabepk, Raver2, Rbm24, Rdh5, Reln, Rest, Rgs13, Rgs6, Rhou, Rnf223, Rorb, Rpl36a-ps2, Rpl37rt, Samd3, Scamp2, Scand1,
Scube2, Sec24d, Sel1l3, Sfrp2, Sgk2, Sh3bp4, Sharpin, Sipa1l3, Slc10a1, Slc49a3, Slc6a18, Smpd2, Sorbs2, Sorl1, Spata1, Specc1, Spn, Spsb1, St3gal6, Stac2, Stat1, Stc1, Stt3b, Sybu, Sytl4,
Tbc1d31, Tbc1d4, Tmprss11b, Tnnt1, Trim26, Trp73, Tsen15, Tspan5, Ttc36, Ttc39b, Tysnd1, Unc5b, Usp35, Vcan, Vrk3, Vwa8, Wdr95, Whrn, Wnt7b, Wscd1, Xylt1, Zar1, Zic5, Znfx1, Zpld1

Gene set: Brain Transcriptomic Tbr1-K228E Mutant GSE134526 2
Study: GSE134526
